LJP006 HME1 3H-PD-0325901-0.12
Homo sapiens, Enrichr library LINCS L1000 Chem Pert

Set type: genes differentially expressed after treatment with a drug or compound
Resource: https://clue.io/

Up-regulated or higher (36):
HSPA2, ZBTB18, IGFBP5, HACD2, GLUL, ABHD4, CA12, TSC22D3, IL1R1, ID3, PEG10, EFNA1, ADM, STOM, CSRP2, NFKBIA, BST2, ZBTB16, CD24, DEPP1, ASS1, GADD45B, COL1A1, NUPR1, DNAJB2,
CLU, KDM3A, NFIL3, BLVRB, ID2, IGFBP3, IDH2, ADCY9, CRYAB, PKIG, TLE1

Down-regulated or lower (81):
ADIRF AHR ANXA10 APOBEC3G AREG ARL4C BCL2A1 CCND1 CDCP1 CHIC2 COL13A1 CX3CR1 CXCL8 CYBA DKK1 DUSP4 DUSP6 EGR2 EGR3 EIF5A EMP1 EPHA2 EPHA3 EREG ETV1
ETV5 F2RL1 FBP1 FOSL1 G0S2 GALNT6 GLRX H2BC12 HAS2 HBEGF HMGA2 IER3 IGF2BP3 IL1B JAG1 LAMC2 LIF LPXN MAGEA3 MLPH MT1F MX2 MYC NETO2 NR4A2
NRIP1 PEG3 PHLDA1 PHLDA2 PLAT PLBD1 PNP PRNP PRSS3 PTGS2 PTK2B PTPN12 PTPRE PTPRN2 SERPINA1 SLC20A1 SLC35F2 SPRY2 SPRY4 STX1A TAGLN3 TCL1A TFPI2 THBD THBS1
TLR4 TM4SF1 TRD TRDV3 TRIB2 UAP1
